Gene set: CRCGN011_HEPG2_24H:E08
Species: Homo sapiens
Database: Harmonizome dataset Carcinogenome Chemical Perturbation Carcinogenicity Signatures
Description: dibutyltin diacetate 20.2 um perturbation at 24 h in HEPG2 (Carcinogenome)
Set type: small molecule perturbation
Association: gene-small molecule perturbation associations by differential expression of gene following small molecule perturbation
Measurement: gene expression by L1000 assay

Increased expression (65):
- MYLK (myosin light chain kinase)
- CARMIL1 (capping protein regulator and myosin 1 linker 1)
- GFOD1 (Gfo/Idh/MocA-like oxidoreductase domain containing 1)
- DENND2D (DENN domain containing 2D)
- ABHD4 (abhydrolase domain containing 4, N-acyl phospholipase B)
- RPP38 (ribonuclease P/MRP subunit p38)
- CDPF1 (cysteine rich DPF motif domain containing 1)
- CBR3 (carbonyl reductase 3)
- CHMP6 (charged multivesicular body protein 6)
- RRS1 (regulator of ribosome synthesis 1)
- ABCC5 (ATP binding cassette subfamily C member 5)
- SDHB (succinate dehydrogenase complex iron sulfur subunit B)
- PPARG (peroxisome proliferator activated receptor gamma)
- LSR (lipolysis stimulated lipoprotein receptor)
- PRR15L (proline rich 15 like)
- HSPA1A (heat shock protein family A (Hsp70) member 1A)
- KIF14 (kinesin family member 14)
- HMOX1 (heme oxygenase 1)
- ALAS1 (5'-aminolevulinate synthase 1)
- TXNRD1 (thioredoxin reductase 1)
- XPNPEP1 (X-prolyl aminopeptidase 1)
- CEBPA (CCAAT enhancer binding protein alpha)
- ASCC3 (activating signal cointegrator 1 complex subunit 3)
- P4HTM (prolyl 4-hydroxylase, transmembrane)
- ABCB6 (ATP binding cassette subfamily B member 6 (LAN blood group))
- LSM6 (LSM6 homolog, U6 small nuclear RNA and mRNA degradation associated)
- ETS1 (ETS proto-oncogene 1, transcription factor)
- PHLDA3 (pleckstrin homology like domain family A member 3)
- DHX16 (DEAH-box helicase 16)
- BIRC2 (baculoviral IAP repeat containing 2)
- ABCF1 (ATP binding cassette subfamily F member 1)
- MCM3 (minichromosome maintenance complex component 3)
- KHDC4 (KH domain containing 4, pre-mRNA splicing factor)
- UBE2L6 (ubiquitin conjugating enzyme E2 L6)
- PARP2 (poly(ADP-ribose) polymerase 2)
- APOE (apolipoprotein E)
- TSKU (tsukushi, small leucine rich proteoglycan)
- ADAMTSL2 (ADAMTS like 2)
- PYGL (glycogen phosphorylase L)
- ZNF318 (zinc finger protein 318)
- UGDH (UDP-glucose 6-dehydrogenase)
- MCCC1 (methylcrotonyl-CoA carboxylase subunit 1)
- ZNF219 (zinc finger protein 219)
- NR2F6 (nuclear receptor subfamily 2 group F member 6)
- TATDN2 (TatD DNase domain containing 2)
- MAN1C1 (mannosidase alpha class 1C member 1)
- CHEK2 (checkpoint kinase 2)
- STIP1 (stress induced phosphoprotein 1)
- IMMT (inner membrane mitochondrial protein)
- HSPB1 (heat shock protein family B (small) member 1)
- NARS2 (asparaginyl-tRNA synthetase 2, mitochondrial)
- CWF19L1 (CWF19 like cell cycle control factor 1)
- MRPL34 (mitochondrial ribosomal protein L34)
- JADE2 (jade family PHD finger 2)
- MTERF3 (mitochondrial transcription termination factor 3)
- MFAP4 (microfibril associated protein 4)
- ECSIT (ECSIT signaling integrator)
- UPK3B (uroplakin 3B)
- GORASP1 (golgi reassembly stacking protein 1)
- ANKRD10 (ankyrin repeat domain 10)
- TALDO1 (transaldolase 1)
- CCP110 (centriolar coiled-coil protein 110)
- COQ9 (coenzyme Q9)
- GPKOW (G-patch domain and KOW motifs)
- TKT (transketolase)

Decreased expression (86):
SLC35F2, CD320, IER3, SPAG4, POLR2I, IARS2, GDF15, HMGCS1, SLC7A5, TLCD3A, DUSP6, CDC25B, INPP1, CDC20, FGFR4, HMGCR, ALDOC, TCFL5, PKIG, YTHDF1, ZW10, AZGP1, MTFR1, TSPAN4, FABP5,
DDIT4, TNFRSF6B, LSM5, MAP4K4, RPIA, TSPAN5, PLEK2, TRIB1, DNAJB14, FDFT1, CAB39, DPY19L1, LAS1L, SPCS3, TOMM34, MTHFD2L, PLOD3, MSTN, CCNO, CNDP2, TTC12, RNF170, NUCB2, DUSP5, CDKN2AIP,
TBCB, CPSF4, TSGA10, ANKRD37, MYC, ITGAV, PPP1R14D, PGM1, TUBB6, CYP2C18, TMEM147, CREB5, MRPS18C, KCNMB1, DDX42, EDDM3A, TANC2, DCTD, SOAT2, TSPAN2, IFT54, AP1AR, PAQR6, PGAM4, RPA4,
SQOR, ITGB8, ITGA5, PDLIM4, PLAU, THAP7, GALE, IZUMO4, HDAC2, AGA, EPB41L2
